Organism: Homo sapiens
Source: Enrichr library LINCS L1000 Chem Pert
Set type: genes differentially expressed after treatment with a drug or compound
Resource: https://clue.io/

Up-regulated or higher (43):
IRS2 REG3A SLC1A4 TNFRSF11B NR3C1 TFF1 KRT14 CLCA1 RFX5 ADAM28 PCSK1 TPD52 FXYD5 DEFA6 TGFBI ABCB1 RUNX3 SLC39A6 SPEN SPINK4 PCK1 FZD7 KPNB1 LBH INPP4B
TFF3 NEFL REG1B DEFA5 MMP7 CXCL8 REG1A DUSP10 GLA TCN1 IGHM CTBP2 DDX39A H3-3B CXCL14 BRD8 CHERP GPATCH8

Down-regulated or lower (114):
- CIRBP (cold inducible RNA binding protein)
- MARCKSL1 (MARCKS like 1)
- CLIC3 (CLIC family member 3)
- MSMO1 (methylsterol monooxygenase 1)
- FDPS (farnesyl diphosphate synthase)
- FGG (fibrinogen gamma chain)
- PSIP1 (PC4 and SRSF1 interacting protein 1)
- LYZ (lysozyme)
- PEG3 (paternally expressed 3)
- PRKAR2B (protein kinase cAMP-dependent type II regulatory subunit beta)
- PTX3 (pentraxin 3)
- ANXA6 (annexin A6)
- WNT5A (Wnt family member 5A)
- CMAHP (cytidine monophospho-N-acetylneuraminic acid hydroxylase, pseudogene)
- GALE (UDP-galactose-4-epimerase)
- DPYSL2 (dihydropyrimidinase like 2)
- IGFBP5 (insulin like growth factor binding protein 5)
- RER1 (retention in endoplasmic reticulum sorting receptor 1)
- FGA (fibrinogen alpha chain)
- NRCAM (neuronal cell adhesion molecule)
- CLU (clusterin)
- GLDC (glycine decarboxylase)
- HBB (hemoglobin subunit beta)
- S100A4 (S100 calcium binding protein A4)
- PKIA (cAMP-dependent protein kinase inhibitor alpha)
- ISG15 (ISG15 ubiquitin like modifier)
- CD47 (CD47 molecule)
- CD55 (CD55 molecule (Cromer blood group))
- AHSG (alpha 2-HS glycoprotein)
- TAX1BP3 (Tax1 binding protein 3)
- IGFBP1 (insulin like growth factor binding protein 1)
- PHLDA1 (pleckstrin homology like domain family A member 1)
- TMSB15A (thymosin beta 15A)
- DKK3 (dickkopf Wnt signaling pathway inhibitor 3)
- CP (ceruloplasmin)
- MEIS2 (Meis homeobox 2)
- FBN1 (fibrillin 1)
- C1S (complement C1s)
- DUSP5 (dual specificity phosphatase 5)
- S100A8 (S100 calcium binding protein A8)
- COL4A3 (collagen type IV alpha 3 chain)
- NREP (neuronal regeneration related protein)
- HLA-DQA1 (major histocompatibility complex, class II, DQ alpha 1)
- DEFB1 (defensin beta 1)
- IDH1 (isocitrate dehydrogenase (NADP(+)) 1)
- BEX3 (brain expressed X-linked 3)
- TSPAN4 (tetraspanin 4)
- COL3A1 (collagen type III alpha 1 chain)
- PCCB (propionyl-CoA carboxylase subunit beta)
- CES1 (carboxylesterase 1)
- IL1R1 (interleukin 1 receptor type 1)
- SCD (stearoyl-CoA desaturase)
- PAPSS2 (3'-phosphoadenosine 5'-phosphosulfate synthase 2)
- HMOX1 (heme oxygenase 1)
- SLC2A10 (solute carrier family 2 member 10)
- NRP1 (neuropilin 1)
- CSRP1 (cysteine and glycine rich protein 1)
- ABCA1 (ATP binding cassette subfamily A member 1)
- MANSC1 (MANSC domain containing 1)
- SFTPB (surfactant protein B)
- CCL18 (C-C motif chemokine ligand 18)
- C7 (complement C7)
- RRM2 (ribonucleotide reductase regulatory subunit M2)
- HNMT (histamine N-methyltransferase)
- HILPDA (hypoxia inducible lipid droplet associated)
- S100A9 (S100 calcium binding protein A9)
- COL1A2 (collagen type I alpha 2 chain)
- NID1 (nidogen 1)
- FLRT3 (fibronectin leucine rich transmembrane protein 3)
- CPVL (carboxypeptidase vitellogenic like)
- IFITM3 (interferon induced transmembrane protein 3)
- HMGCS1 (3-hydroxy-3-methylglutaryl-CoA synthase 1)
- STAR (steroidogenic acute regulatory protein)
- CFH (complement factor H)
- ALDH3A2 (aldehyde dehydrogenase 3 family member A2)
- CD93 (CD93 molecule)
- BEX1 (brain expressed X-linked 1)
- ALDOC (aldolase, fructose-bisphosphate C)
- ICAM1 (intercellular adhesion molecule 1)
- DCN (decorin)
- ADA2 (adenosine deaminase 2)
- CEBPA (CCAAT enhancer binding protein alpha)
- CHI3L2 (chitinase 3 like 2)
- FST (follistatin)
- NID2 (nidogen 2)
- PHLDA2 (pleckstrin homology like domain family A member 2)
- IFI27 (interferon alpha inducible protein 27)
- TAGLN (transgelin)
- FDFT1 (farnesyl-diphosphate farnesyltransferase 1)
- IDH2 (isocitrate dehydrogenase (NADP(+)) 2)
- NR2F1 (nuclear receptor subfamily 2 group F member 1)
- COL6A3 (collagen type VI alpha 3 chain)
- LBP (lipopolysaccharide binding protein)
- LY96 (lymphocyte antigen 96)
- CD163 (CD163 molecule)
- ICAM2 (intercellular adhesion molecule 2)
- DHCR24 (24-dehydrocholesterol reductase)
- BST2 (bone marrow stromal cell antigen 2)
- CAMK2N1 (calcium/calmodulin dependent protein kinase II inhibitor 1)
- LTBP1 (latent transforming growth factor beta binding protein 1)
- ACAT1 (acetyl-CoA acetyltransferase 1)
- LRRC17 (leucine rich repeat containing 17)
- EFEMP1 (EGF-like fibulin extracellular matrix protein 1)
- PXDN (peroxidasin)
- DAPK1 (death associated protein kinase 1)
- SKIC8 (SKI8 subunit of superkiller complex)
- ORM1 (orosomucoid 1)
- CEACAM6 (CEA cell adhesion molecule 6)
- FXYD2 (FXYD domain containing ion transport regulator 2)
- PGD (phosphogluconate dehydrogenase)
- SRPX (sushi repeat containing protein X-linked)
- S100P (S100 calcium binding protein P)
- ODC1 (ornithine decarboxylase 1)
- GULP1 (GULP PTB domain containing engulfment adaptor 1)

Gene list: LJP006 HEPG2 24H-A443654-0.12
